Organism: Homo sapiens
Source: CM4AI KOLF21J CRISPRi Gene Perturbation Atlas, Harmonizome

Up-regulated genes (232):
NSF, CCL19, STOML3, IL4I1, PRB2, EMX2, SOSTDC1, GIMAP4, CA5A, RGPD3, GPATCH2L, MNX1, C1orf53, TREH, KIF12, SKAP1, THSD1, MAP3K9, H2BC26, PNMA8B, SLCO1C1, SNX9, HSD11B1, TCEA3, NXF2B,
SHQ1, ZNF138, CCDC197, RHCG, MEIS1, UCP3, PTPN22, CCDC80, MSANTD1, TLR7, NT5DC1, HSPB6, FRMD4B, VCX3A, TAS1R1, PPP6R1, PNPLA1, OR56A3, CACNA1F, PCDHB12, RAMACL, LY6L, LDHC, AMER2, NANOGNB,
RPS26, TGM1, PCDHGA2, IP6K3, TRIM68, ARHGAP39, MCM4, MAB21L1, PLVAP, GC, ATP6V1G2, SMLR1, LGALS7B, OR2A1, MLC1, CIROZ, PSCA, MROH5, LPAR6, TMCO2, BTNL9, CFAP119, KCNA6, NPIPB9, INSRR,
MINAR2, AHSG, GIPC3, ANKRD63, COL6A5, XKRX, ADGRA1, ZAN, GAL, DDX1, CLDN5, UBE2J1, CFB, MAP3K19, HCRTR2, CFAP47, TMOD1, CYP7B1, STAM, LORICRIN, NUTM2D, C11orf96, DLX2, DNAJC22, LONRF2,
CKM, HNRNPL, ZC2HC1B, CXCL16, WNT3A, AKR7A3, HLA-DQB1, MIOX, SLC18A2, IL21R, MYOC, SUOX, CALML6, TPSB2, LSMEM1, TRIM37, ARHGAP20, C6orf58, SLC22A10, TEKT5, DNAAF8, ETV3, NDST4, CALY, PACRGL,
TNFAIP3, GABRD, OR13H1, GOLGA8H, PROCR, TRIM67, APLN, PRSS41, PTGS1, ARR3, TMPRSS13, C2CD4A, ESYT3, PSG9, HJURP, FRMPD4, LMNTD1, TBC1D9, NPB, PCDH12, GADL1, WEE2, TMEM72, GOLGA6L4, PPFIA4,
SOAT2, INSR, MEIKIN, AREL1, MPIG6B, TMEM121, ABCA13, PYHIN1, NBPF8, GPSM3, PANO1, ZAR1L, C5AR2, C5orf52, ARCN1, ARRDC5, SHOX2, PWP2, HLF, SLITRK1, TBXA2R, NFAT5, CHAD, TCIM, NUDT2,
UBR1, UROC1, ITIH2, CFAP144, ARMC12, ZGLP1, ITPRIPL1, SLC22A7, GJA3, SP2, EDN3, KLHL33, B3GNT4, FAM151A, SPHK1, CIMAP2, TMEM212, THBD, H1-8, LPAR5, GALNT4, TPGS1, NOX1, CRIP1, EVC,
MPP4, FBXO40, DFFB, CTSS, PLEKHD1, KLK14, RARS1, SLC22A9, MAPK11, SOS2, SLC7A9, S100G, BSND, CD59, ART1, CD226, LPGAT1, FAM181B, ZBTB16, HMGB4, CELA1, C11orf91, RPEL1, PRR15L, SDHAF4,
CAPN9, CLCA1, ZNF71, C2CD4B, ADRB2, ELOVL3, H2AC1

Silenced gene: FBXW4
